Gene set: BRD-K38724926
Species: Homo sapiens
Database: Harmonizome dataset LINCS L1000 CMAP Chemical Perturbation Consensus Signatures
Set type: small molecule perturbation
Association: gene-small molecule associations by differential expression of gene following small molecule perturbation
Measurement: gene expression by L1000 assay

Increased expression (186):
DNAJC24 TMEM260 DCTN6 RPL35A SUPT7L PTPN2 COMMD8 METTL18 TEFM COX7C ERO1A PRPSAP2 NDUFAF4 BEX1 CD58 APOLD1 CRBN GSTCD RPL26 NRIP1 FPGT SERPINB1 COX7A2 GTPBP8 ANKRD49
MSANTD2 TTC33 TBC1D19 PEX12 UNC45A KHDRBS3 TMEM267 LY96 SNX24 RPS25 RPS27L LYRM4 PSMG2 RPL15 CHD9 LMBRD1 SOD2 SPRY2 CFDP1 LIPT1 YAF2 PFDN4 DELE1 SIAH1 BRAF
AHR BDH2 TMEM243 ZFP30 RBM48 RXYLT1 DDR2 RAB28 CDKL3 LAMA2 TFB2M DYNLT3 LAMTOR3 MED21 C1S TCIM RTRAF TMEM135 EBF2 AGA RHEBP1 NDUFB5 PIGK RNF39 TXNL1
FZD1 RB1 PDCL TXNDC15 PSMD7 SEM1 CLEC2B C1D COQ10B RWDD3 MAGEH1 LEPROTL1 ETV1 FYN MRPS30 WDR48 WDR33 ZNF14 TSEN2 SNRNP27 SNCAIP MRPS33 RPL6 PPA1 WDFY3
ASXL2 EXOG NDUFS4 C1orf54 NRAS KCNK1 TM2D1 ZCCHC10 VBP1 FKTN AP5M1 VEZF1 KBTBD2 NUP54 RBM7 ARHGAP15 FASTKD3 PCLAF MTRF1 CRTAP CD53 PROS1 GDAP2 PDE1A SLIT2
BBIP1 PIK3C3 MOSPD2 NR2C1 RNGTT BICD1 EDEM2 ZBTB1 ZNF571 ARHGAP5 TPK1 ITGB3BP SAMD4A TRAF1 TMEM126B DMAC2L MCC CCDC90B ATP5PB CTTN NAPG HPRT1 ISCU MED28 THAP1
HIKESHI MBIP C1orf50 CREM AIM2 TOX HNMT ZBED8 PAIP1 HSPB8 NSA2 IFNGR1 IL6ST HOXA5 VPS13C SCCPDH CH25H FTO PCDHB11 TMEM59 GPR19 RAB5A ENTPD4 RPL23AP32 KIF5A
STAU2 ZNF12 EEF1E1 TSLIG2 ARMCX3 HFE THSD7A HIF1A PSMD10 ZNF23 B3GALNT1

Decreased expression (270):
TUBGCP2, KRI1, PROP1, ADISSP, YKT6, FGFR3, SLC25A22, PLPPR2, ACTN1, KDM5B, ALPG, HK1, C1orf35, NOC2L, WNT5B, RECQL4, S100A5, GNAI2, TRIM46, APOBR, INTS1, ZER1, RXRA, TOMM40, MRTFA,
EEF1A2, FLNA, SGTA, POLE, HIRA, SRF, PKMYT1, CPNE7, RS1, DGKZ, AIRE, CCDC33, UBN1, MBD3, TMED3, GHRH, YWHAH-AS1, LIMS2, LOXL3, IL23A, NBPF10, XRCC3, EHBP1L1, RRAGA, LARP4B,
SRM, POU2F2, RBM38, GALNT3, DNAJC11, PKD1, TMEM132A, PRSS50, KCNQ4, RNF126, GRIK4, CD300C, SLC9A1, PA2G4, ASIC3, TAB1, PLPPR3, BCORL1, CBX6, MIIP, CASS4, PWP2, NTN3, SNAPC4, INSRR,
GPC1, GNRH2, ARFGAP3, DNM2, OGFR, SLC16A3, KIAA0930, DGS2, WNT3, GFI1B, AP2S1, PDLIM7, PPDPF, WRAP53, CLUH, PIEZO1, EPHB6, SUPT5H, PNPLA2, DRD5, CCNE1, CTNNBIP1, SLC4A3, ABCA7, RAB15,
TMEM158, EIF3B, RAC2, TSSK1B, LRCH4, SOCS2, CDC37, U2AF1, TWF2, MED9, TRPV6, JMJD4, SNRPD3, CCR3, TCOF1, PPP1R2C, PDLIM2, UBE2S, VAV1, FOXE3, P4HB, CYB5R3, BAIAP2, GSK3A, PLXNB2,
PPP1R1A, TTLL12, NAXD, PIDD1, JAG2, NPLOC4, CAMK1G, UTF1, THOP1, PADI4, IMPDH1, GPS1, SLC26A6, CFAP46, CSF3R, TRIM17, HTR6, RDH8, RPUSD2, SAE1, POLD1, SLC14A1, MMP17, PEX16, PSKH1,
NF2, FBXO41, DLK2, PRAMEF11, PTTG1IP, MEGF6, E4F1, OAZ2, ACTN3, AMBN, EXTL1, TSPAN4, OGFOD2, POLRMT, TK1, AMPD2, TBX21, DRAP1, TEKT2, TOP3B, SNRNP70, CLSTN1, TELO2, H1-10, PPM1G,
FAM182A, LLGL1, GAL3ST1, CPSF1, MAP3K11, RCL1, ATAD3A, PTK7, HNRNPUL2, OBSCN, SLC6A12, DOHH, SLC16A8, H1-2, CLN6, GYS1, TUBG1, CLDN9, WDR62, LYPLA2, UBE2O, CELSR3, CHAF1B, REEP2, CDT1,
RNPEPL1, MAP4K2, ANKRD27, PORCN, NCAPH2, AP2M1, RFX1, CDH4, NIPAL3, SLC6A8, NUP188, KCNJ6, ARIH2, CLCN7, PRTN3, TAF15, ZHX3, MAST3, KCNE1, MFN2, MOGS, LRRC14, CRYBB2, MYO3A, GUCA2B,
LRRC3, CACNA1C, EHD1, MYH15, HRAS, FCN1, AEBP1, BARX1, DCTD, CNNM1, RGS14, OXCT2, MCAT, TLX1, TLN1, A4GALT, STARD3, FXYD1, MRM2, SPAG8, PRKCSH, DDX42, AZU1, DUS1L, PGPEP1,
PDCD11, POLD2, BAHD1, NOP56, IRF5, FOCAD, OTUD7B, RANGAP1, TTC21B, MAP7D1, PFKP, ATP2A3, SCAMP4, SMPD2, DGKA, KCNAB2, MEPE, KCTD17, CACNA1I, ZBBX
